Organism: Homo sapiens
Source: Enrichr library LINCS L1000 Chem Pert
Set type: genes differentially expressed after treatment with a drug or compound
Resource: https://clue.io/

Up-regulated or higher (17):
- APEH (acylaminoacyl-peptide hydrolase)
- ATN1 (atrophin 1)
- CLCNKB (chloride voltage-gated channel Kb)
- COMMD8 (COMM domain containing 8)
- ESR1 (estrogen receptor 1)
- FOXM1 (forkhead box M1)
- GNL3L (G protein nucleolar 3 like)
- IGHM (immunoglobulin heavy constant mu)
- IL16 (interleukin 16)
- NFIB (nuclear factor I B)
- NPRL3 (NPR3 like, GATOR1 complex subunit)
- PVR (PVR cell adhesion molecule)
- RASA1 (RAS p21 protein activator 1)
- RPAIN (RPA interacting protein)
- TDRD3 (tudor domain containing 3)
- ZNF821 (zinc finger protein 821)
- ZNF83 (zinc finger protein 83)

Down-regulated or lower (23):
- CAPRIN2 (caprin family member 2)
- CD7 (CD7 molecule)
- CENPN (centromere protein N)
- CLSTN1 (calsyntenin 1)
- COPZ2 (coat protein complex I subunit zeta 2)
- CORO1A (coronin 1A)
- DDX27 (DEAD-box helicase 27)
- DLEC1 (DLEC1 cilia and flagella associated protein)
- EED (embryonic ectoderm development)
- HAL (histidine ammonia-lyase)
- HNRNPH2 (heterogeneous nuclear ribonucleoprotein H2)
- IGF1R (insulin like growth factor 1 receptor)
- ITGB3 (integrin subunit beta 3)
- KHDC4 (KH domain containing 4, pre-mRNA splicing factor)
- NPBWR2 (neuropeptides B and W receptor 2)
- NR2F6 (nuclear receptor subfamily 2 group F member 6)
- PMP22 (peripheral myelin protein 22)
- PMPCA (peptidase, mitochondrial processing subunit alpha)
- PNLIPRP2 (pancreatic lipase related protein 2 (gene/pseudogene))
- RARB (retinoic acid receptor beta)
- REX1BD (required for excision 1-B domain containing)
- SENP6 (SUMO specific peptidase 6)
- ST3GAL6 (ST3 beta-galactoside alpha-2,3-sialyltransferase 6)

Gene set: CPC017 NPC 24H-clobenpropit dihydrobromide-10.0
